IQGAP2
Homo sapiens, CM4AI KOLF21J CRISPRi Gene Perturbation Atlas, Harmonizome

Up-regulated genes (278):
ABCA1, ABCA4, ACHE, ACO2, ADGRL1, ADH1A, ALDOC, AMN, ANGPT1, ANKAR, ANO3, ANP32E, ARHGDIG, ARSF, ASB14, ATG2B, B4GALNT1, B4GAT1, BAAT, BAHCC1, BCL2L15, BHLHA9, BRINP2, BTBD16, BTC,
BTNL3, C20orf204, C2CD4C, C3orf80, C9orf57, CACNA1F, CALML6, CATIP, CCDC121, CCDC183, CCER2, CD36, CDK11B, CDK5R2, CER1, CHRNA10, CHRND, CHST10, CHST8, CIITA, CIMAP3, CIMIP2B, CIMIP4, CLDN9, CLEC1A,
CMTM5, CNN3, COX7B2, CPHXL2, CRHR1, CRYGN, CST1, CXCL14, CYP2B6, DAND5, DDX47, DIRAS2, DNAH9, DOCK2, DRC1, DRICH1, DUSP9, ELP1, ENTHD1, EPCIP, ERAP2, ESAM, ETV7, EXOC3L1, EXTL1,
FAM114A2, FAM161B, FAM240C, FAM3C, FGL2, FGR, FMO1, FMO3, FPR3, FRK, FSTL1, G0S2, GAPDHS, GAREM2, GDF15, GDF6, GH2, GJD3, GLB1L, GNAT2, GP1BB, GPR22, GPR78, GREM2, GRPEL2,
GSDMA, GSTT2, H4C15, HAPSTR2, HES5, HLA-DMB, HS3ST3A1, HSPA1B, HSPA1L, ICAM4, IFITM10, IFT57, IKZF3, IL16, IL17REL, IL1A, IL3RA, INSM1, INTS6, IRAG2, IRF9, ITPR1, JHY, KCND1, KCNH3,
KLHL34, LANCL3, LAPTM5, LCT, LDLRAD2, LEP, LGALS14, LHX6, LIME1, LINC02798, LMNTD1, LONP2, LONRF2, LPO, LRRC63, LRRC74A, LRRC74B, LRRN4CL, LY6G6C, LYNX1, MAGED4, MAP6, MARCHF10, MB, MEIS1,
MFSD2B, MMP20, MN1, MORN5, MS4A4E, MSX1, MTMR11, MYCT1, MYL3, NAGPA, NAT14, NAT2, NBPF20, NBPF8, NCBP3, NDP, NGB, NMUR2, NPIPA7, NRG2, NT5DC1, OR2A5, OXGR1, PCDHA6, PCDHGA4,
PDE6C, PDZRN4, PHF2, PIRT, PLA2G10, PLA2G4D, PNMA6F, PNMT, POU3F2, PPBP, PPP2R3A, PRAP1, PREX1, PROX1, PRPSAP1, PSD4, PSPN, PTGER1, PTH2, PTPRE, PYY, RAB39A, RAD21L1, RARRES1, RDH8,
RENBP, RFPL3, RHOJ, RHOXF2, RIPOR1, RNASE6, RNH1, RORC, RPL3L, RRM2B, RSPH4A, RUNX3, SALL3, SCN1B, SDS, SH2D4B, SHLD2, SIAH3, SIX6, SLC22A13, SLC22A4, SLC26A7, SLC2A4RG, SLC2A7, SLC35G5,
SLC6A6, SLC7A4, SLX1A, SMIM43, SMTNL1, SNAPC4, SNTA1, SNX11, SP140L, SPHKAP, SPI1, SPZ1, SVIP, SVOP, TBPL2, TCAP, TCERG1, TCL1A, TENT5C, THEM5, THPO, TINCR, TMEM150B, TMEM190, TMEM225B,
TMEM235, TNFRSF11B, TOMM40L, TP53AIP1, TRAF3IP3, TRAPPC11, TREX2, TRIM50, TRPC5OS, TRPM7, UBC, UNC93A, VAT1, VAX1, VMO1, VWA3A, WNT8B, YAE1, ZBED6, ZFP57, ZNF396, ZNF441, ZNF582, ZNF615, ZNF652,
ZNF880, ZNF98, ZSCAN26
